Gene set: 3-Cl-AHPC
Species: Homo sapiens
Database: Enrichr library LINCS L1000 Chem Pert Consensus Sigs
Set type: genes differentially expressed after treatment with a drug or compound
Resource: https://maayanlab.cloud/sigcom-lincs/#/Download

Up-regulated or higher (242):
ABAT, ABHD4, ABLIM1, ADO, AEN, AKR1B10, ANKRA2, ANXA3, AREG, ARG2, ARHGAP29, ARMCX3, ARMCX6, ASCC3, ASNS, ATF3, ATF4, BAX, BCL2L1, BEX3, BEX4, BHLHE41, BIRC3, BLCAP, BMP2,
BTG2, BTG3, CA2, CALML3, CCDC90B, CD52, CD9, CDKN1A, CEBPG, CES2, CFB, CHAC1, CLDN1, CLGN, CLTB, COL14A1, COL17A1, COL4A5, CPE, CST3, CSTA, CXCL13, CXCL14, CXCL2, CXCL8,
CYB5R1, CYCS, DDB2, DDIT3, DDX60, DGKA, DKK1, DNAJA3, DNAJB2, DUSP14, DUSP3, DUSP5, E2F2, ECM1, EEF1A2, EGR1, EGR2, EGR3, EPHA2, EPS8L2, F2RL1, F5, FAS, FBXW7, FDXR,
FHL2, FOSB, FOSL1, FUCA1, FXYD3, FZD6, GADD45A, GALE, GDF15, GEM, GHITM, GLRX2, GOT1, GPR87, GPRC5A, GPX1, GPX2, GSDME, GSPT2, GSTM3, HACD1, HBEGF, HERC6, HIGD1A, HLA-B,
HSPB8, IER5, IFI27, IFI35, IFI44, IFI44L, IFI6, IFIH1, IFIT1, IFIT3, IFIT5, IL13RA2, IL1RN, IL32, INPP1, IRF7, IRF9, ISG15, ISG20, ITGB4, JUNB, KCNK1, KLF4, KLK10, KRT10,
KRT13, KRT14, KRT16, KRT17, KRT23, KRT5, KRT6A, KRT6B, KRT8, LAMB3, LGALS3BP, LIF, LRP10, LST1, LY96, MAFF, MAP1LC3B, MCL1, MDM2, MICALL1, MOSPD1, MOXD1, MX1, MX2, NAT1,
NFKBIA, NINJ1, NKX3-1, NR3C1, NRBF2, NUP58, NUPR1, OAS1, OAS2, OAS3, OASL, OPTN, P4HTM, PERP, PHLDA2, PHLDA3, PI3, PLK2, PLK3, PMAIP1, PNP, POLD4, PPIF, PPP1R15A, PPP1R3C,
PSMB8, PTGS2, PTP4A1, R3HDM4, RAD23B, RAMP1, RELB, RGS2, RHOD, RPS27L, RSAD2, RTP4, S100A11, S100A2, SAT1, SCAND1, SDC4, SEMA3B, SERF2, SERPINB5, SESN1, SFN, SIK1, SLC19A2, SLC3A2,
SLC7A1, SLC7A5, SNAPC5, SOX9, SP110, SPINK1, SPRR1A, SPRR1B, SPRR2B, SPRR3, STAT1, STC2, TAGLN2, TAP1, TESC, TGFA, TIGAR, TIMM8B, TIPARP, TM4SF4, TNFAIP3, TNFRSF10B, TNFRSF12A, TOB1, TP63,
TPD52, TRAF4, TRIAP1, TRIM22, TRIM29, TSC22D3, TSPAN8, TUBA4A, TUFT1, UFM1, UQCR11, VAMP8, YBX3, ZMAT3, ZNF185, ZNF410, ZNF593

Down-regulated or lower (246):
ABCC4, ACSM3, ACTR3B, ADAM10, ADARB1, ADCY9, ADD3, ADGRA3, AEBP1, AGAP1, ALOX5AP, ALPL, ANKRD27, ANKS1A, ANP32A, ANP32E, ANTXR1, ARHGAP11A, ARHGEF7, ARID1A, ARL6IP1, ASCL1, ASPM, ASRGL1, ATP8B1,
AURKA, AUTS2, BUB1, C2CD2, C2CD5, CA12, CACNA2D2, CALD1, CALR, CARM1, CBX1, CBX5, CCNA2, CCNB2, CCNF, CDC20, CDC25B, CDC42EP4, CDH11, CDK19, CDKN3, CENPE, CENPF, CHD7, CIT,
CLDN3, CLEC5A, CNOT4, COL1A2, COLEC12, COTL1, CP, CRABP1, CREB3L2, CTSZ, DAB2, DAG1, DAPK1, DBF4, DEPDC1, DLGAP5, DOCK10, DOCK4, DPYSL2, EHMT2, ELANE, EML4, ENG, FAM117A, FAM171A1,
FAP, FCGR2A, FOXM1, FRAT2, FXR1, FZD2, GABRP, GALNT1, GAS1, GLG1, GNE, GNPTAB, GPATCH8, GPRC5B, GPSM2, GRIA2, HBB, HBD, HEY1, HMG20B, HMGB2, HMGCR, HMMR, HNRNPA2B1, HNRNPA3,
HNRNPM, HOXC10, HOXC6, HPCAL1, HSPA1A, HSPA8, ID4, IMPA2, INPP5A, INSIG1, INSM1, INTS8, ITGA4, JARID2, KDM1A, KDM3B, KIF11, KIF14, KIF15, KIF18A, KIF18B, KIF20A, KIF4A, KPNA2, L1TD1,
LAMA4, LAMB1, LAMP5, LBR, LDB2, LEPR, LGR4, LIN28A, LMNB1, LPCAT1, LRRC17, LRRC37A3, MAGEA12, MAGEA3, MAGEA6, MAGEB2, MAP3K5, MEIS2, MFAP2, MGP, MIS18BP1, MMP12, MPPED2, MSH2, MYO10,
NANOG, NARF, NEK2, NES, NETO2, NID2, NPIPB3, NPR3, NQO1, NR2F1, NR2F2, NUP205, OLFM1, PCK1, PCOLCE, PCSK1, PCYOX1, PDIA4, PDS5A, PEG10, PHIP, PIK3CB, PIMREG, PLCB1, PLCB4,
PLIN2, PLK1, PLOD1, PLXND1, PMP22, PODXL, POLG2, POSTN, PPP2R5C, PRKAR2B, PROM1, PSIP1, PSRC1, PTCH1, PTGIS, PTPRA, QPRT, RHOBTB3, RNF38, ROCK2, RREB1, SCD5, SDC2, SELENBP1, SEMA4C,
SEPHS1, SFRP4, SLC24A3, SLC26A2, SLC3A1, SNRPA, SPP1, SQLE, SRGAP2, SRGN, SSBP3, ST6GAL1, STK10, STON1, TBC1D16, TBCD, TBL1X, TBL1XR1, TCAF1, TFPI, TGFB1, TGFBR3, TKT, TMEM158, TMEM97,
TNNT1, TPM4, TRIB2, TRRAP, TSEN2, TSPAN12, TTK, TULP4, URI1, USP24, VCAN, VPS13B, WNT5A, WT1, XYLT1, YWHAQ, ZCCHC14, ZMYM3, ZMYM4, ZNF586, ZNF652
